Organism: Homo sapiens
Source: Harmonizome dataset Tahoe Therapeutics Tahoe 100M Perturbation Atlas
Set type: drug perturbation
Association: gene-drug perturbation associations by differential expression of gene following drug perturbation
Measurement: gene expression by RNA-seq

Increased expression (100):
- EXT1 (exostosin glycosyltransferase 1)
- LMO7 (LIM domain 7)
- HSP90B1 (heat shock protein 90 beta family member 1)
- INTS6 (integrator complex subunit 6)
- RPS12 (ribosomal protein S12)
- ADARB1 (adenosine deaminase RNA specific B1)
- FTL (ferritin light chain)
- HSP90AB1 (heat shock protein 90 alpha family class B member 1)
- MBNL2 (muscleblind like splicing regulator 2)
- ERRFI1 (ERBB receptor feedback inhibitor 1)
- ZSWIM6 (zinc finger SWIM-type containing 6)
- DST (dystonin)
- EXPH5 (exophilin 5)
- ATXN1 (ataxin 1)
- HSPA5 (heat shock protein family A (Hsp70) member 5)
- GCLC (glutamate-cysteine ligase catalytic subunit)
- FOSB (FosB proto-oncogene, AP-1 transcription factor subunit)
- SPTBN1 (spectrin beta, non-erythrocytic 1)
- TXNRD1 (thioredoxin reductase 1)
- PDZD8 (PDZ domain containing 8)
- IGF2BP2 (insulin like growth factor 2 mRNA binding protein 2)
- NCEH1 (neutral cholesterol ester hydrolase 1)
- FBXO32 (F-box protein 32)
- ARHGEF12 (Rho guanine nucleotide exchange factor 12)
- SMAD3 (SMAD family member 3)
- EEF2 (eukaryotic translation elongation factor 2)
- GOLGB1 (golgin B1)
- HNRNPA1 (heterogeneous nuclear ribonucleoprotein A1)
- CEMIP2 (cell migration inducing hyaluronidase 2)
- PELI1 (pellino E3 ubiquitin protein ligase 1)
- RPS3 (ribosomal protein S3)
- SPTAN1 (spectrin alpha, non-erythrocytic 1)
- AFF1 (ALF transcription elongation factor 1)
- ANXA1 (annexin A1)
- PPP1R15A (protein phosphatase 1 regulatory subunit 15A)
- SEMA4A (semaphorin 4A)
- NPM1 (nucleophosmin 1)
- HIVEP2 (HIVEP zinc finger 2)
- PHF3 (PHD finger protein 3)
- MCL1 (MCL1 apoptosis regulator, BCL2 family member)
- SLFN5 (schlafen family member 5)
- ARIH1 (ariadne RBR E3 ubiquitin protein ligase 1)
- TLE4 (TLE family member 4, transcriptional corepressor)
- APLP2 (amyloid beta precursor like protein 2)
- ABTB2 (ankyrin repeat and BTB domain containing 2)
- OGA (O-GlcNAcase)
- VCL (vinculin)
- NTN4 (netrin 4)
- HYOU1 (hypoxia up-regulated 1)
- HSPA8 (heat shock protein family A (Hsp70) member 8)
- DNAJC3 (DnaJ heat shock protein family (Hsp40) member C3)
- PLK2 (polo like kinase 2)
- PDLIM5 (PDZ and LIM domain 5)
- RASEF (RAS and EF-hand domain containing)
- ARHGAP29 (Rho GTPase activating protein 29)
- RPL4 (ribosomal protein L4)
- SAMD4A (sterile alpha motif domain containing 4A)
- RPS2 (ribosomal protein S2)
- NAP1L1 (nucleosome assembly protein 1 like 1)
- TMED2 (transmembrane p24 trafficking protein 2)
- NIPBL (NIPBL cohesin loading factor)
- FAT1 (FAT atypical cadherin 1)
- ATP2B1 (ATPase plasma membrane Ca2+ transporting 1)
- ATF3 (activating transcription factor 3)
- SIK3 (SIK family kinase 3)
- GFPT1 (glutamine--fructose-6-phosphate transaminase 1)
- RPL37A (ribosomal protein L37a)
- MARCHF3 (membrane associated ring-CH-type finger 3)
- RPL26 (ribosomal protein L26)
- EFNB2 (ephrin B2)
- USP9X (ubiquitin specific peptidase 9 X-linked)
- MAN1A1 (mannosidase alpha class 1A member 1)
- IPO7 (importin 7)
- CANX (calnexin)
- HOMER1 (homer scaffold protein 1)
- PTPRK (protein tyrosine phosphatase receptor type K)
- IFRD1 (interferon related developmental regulator 1)
- SFTPA2 (surfactant protein A2)
- RND3 (Rho family GTPase 3)
- RPL31 (ribosomal protein L31)
- DNAJA1 (DnaJ heat shock protein family (Hsp40) member A1)
- TAF1D (TATA-box binding protein associated factor, RNA polymerase I subunit D)
- EREG (epiregulin)
- BTBD9 (BTB domain containing 9)
- RB1CC1 (RB1 inducible coiled-coil 1)
- MACF1 (microtubule actin crosslinking factor 1)
- SET (SET nuclear proto-oncogene)
- NFKBIZ (NFKB inhibitor zeta)
- KIF5B (kinesin family member 5B)
- HNRNPU (heterogeneous nuclear ribonucleoprotein U)
- SKP1 (S-phase kinase associated protein 1)
- RFX2 (regulatory factor X2)
- SRP14 (signal recognition particle 14)
- SMARCA5 (SNF2 related chromatin remodeling ATPase 5)
- PDIA4 (protein disulfide isomerase family A member 4)
- ENO1 (enolase 1)
- TRIB1 (tribbles pseudokinase 1)
- PDIA3 (protein disulfide isomerase family A member 3)
- PDIA6 (protein disulfide isomerase family A member 6)
- EPAS1 (endothelial PAS domain protein 1)

Decreased expression (100):
GAPDH, PTMA, TPT1, POTEF, LOC102724023, PLAUR, SLC45A4, B4GALT5, WASF2, LAMA4, TMSB10, RPS6, MYH14, ACTG1, SLC12A2, LYZ, KRT19, ITPKC, GMDS, CD55, KRT8, FTH1, S100A6, SCD, EPS8,
MUC5AC, ID1, TBC1D8, SLC7A1, S100A10, ACTN4, RAB7A, BAIAP2L1, ST3GAL1, STK24, ANXA2, KLF3, DIAPH2, PKM, JUP, GNPDA1, CNRIP1, NECTIN2, LRRFIP1, RPS21, NPC1, TBL1XR1, ZMYND8, RNF24, ST14,
CD2AP, KLK10, DNM2, ETV6, ELF3, RNF213, HMGA1, LMNA, AGAP1, GARS1, NUCKS1, SPINT2, AHNAK, ASTN2, ATP1B1, EGR1, TM4SF4, ACACA, SULF2, PITPNC1, ITGA6, RRBP1, CBX3, PIAS1, SEMA4B,
CA12, ANXA11, FRY, RPS24, PTPN12, RPS5, ERO1A, PPDPF, SNTB1, RHPN2, RPL21, RDH13, AKAP13, ZFP36, SIPA1L3, PABPC1, RPS11, LGALS4, PATJ, WWC1, PPARD, FOS, CLDN4, TJP1, CAPZB

Gene set: Erdafitinib _HT-29
Erdafitinib perturbation in HT-29 cell line (Tahoe Therapeutics)
